Organism: Homo sapiens
Source: Enrichr library L1000 Kinase and GPCR Perturbations
Set type: genes differentially expressed after knockdown, knockout, mutation or overexpression of the named gene
Resource: https://clue.io/

Up-regulated or higher (300):
ZNF771, CCDC144A, SPICE1, CCAR2, DHX34, MZF1, RPS18, ANKS1B, BMP10, PIGN, SMG6, GPR135, HCRT, GABRQ, ZNF112, TUB, THAP3, ZNF473, AFF2, AKAP17A, CHRNA4, PDAP1, NPY4R, IKZF1, FSTL4,
PRR14L, ACOXL, ZNF132, RARS2, PIBF1, RBM48, AGBL3, ABHD8, ERP44, MCM3AP, LGALS13, BPNT1, KMT2D, TCTA, OR2J2, SRF, SOX2, GRM1, TIMM8A, MAGEB3, ZNF613, SHH, RPS15, CHRNB3, RPL23A,
PLEKHH3, HCG4B, ASIP, GDNF, GMEB2, TAOK2, PHLPP1, GPR27, IQSEC3, TRIT1, IGH, THPO, NHERF4, HRH3, LRRN2, MAGIX, NDST1, NRG2, ZNF80, DLGAP1, RPS27A, RPS19, FGF8, HR44, FETUB,
SIX5, CPLANE2, LOC100130741, AMELY, SCN7A, ZNF556, TTC12, PSG1, RPS20, ZNF355P, NOVA2, RFX1, INVS, IL17A, PROP1, RPLP0, ZKSCAN5, RPL18, RPL30, BTN2A3P, LPAL2, RPLP1, PDE12, DCAF17, RPL24,
RPS6, H4C13, RPS13, TRPC7, SPAM1, LDLR, IL22, ZNF324B, GABRA3, PHLPP2, CRYBA4, GHR, GALR2, CFAP74, JPH2, S1PR2, CCL25, ASMTL-AS1, URB1, CHRNB4, GJA3, SNHG20, ADAM5, SUV39H2, ELAC1,
RPL7A, OR2B6, ULBP1, PHKG2, CDKL5, WAPL, PLAAT2, RPL32, OR7E19P, TERT, MAL, TOP3A, RPL39, RFX3, VN1R1, AP4S1, TEX12, P2RX6, LOC400084, NPY6RP, CDK13, SCN10A, MCF2, GP5, ZNF407,
OTUD7B, GEMIN7, ANKRD36BP2, OMP, GH2, PAX4, AQP6, OR52A1, PSPN, ADRA1A, FLJ20712, RPS6KA6, RHO, DRD3, ATXN8OS, DNASE1, ZNF234, METTL2B, RBMXL2, ZNF157, RPS4X, ZNF79, KIF26B, MAGI2, GRM7,
PCDHB17P, PCDHB8, CACNA1B, NOS1, DTNB, ZNF257, CBX8, CDX4, RRAGB, GSN-AS1, SIRT4, IQCH, EEF1A1, GLP1R, TEF, ONECUT1, MAGOH2P, CYP2D6, HOXD3, TACR1, RRN3P1, VPS45, ABCA11P, RPS10, MBL1P,
SPATA6L, RPL37, FBXL18, KLHL1, CYP2U1, LOC220077, MTMR10, HEXA-AS1, FGF6, BMP8B, WNT2B, PYGO1, TTTY2, PCDHGA11, ZNF235, ASMT, S100A5, SLC16A8, ADAM22, INSL6, GOSR2, AKIRIN2-AS1, TIGD6, SHOX, ZNF8,
KNL1, POM121L2, PDZD7, HCRTR1, GLRA3, ZNF205-AS1, RPS23, VPS50, ZNF214, ATP2B3, TRIM3, RS1, LOC440792, PTTG2, TAS2R14, GCKR, ZNF14, DRC11, SNAPC4, ZNF639, NOL12, IFNA7, GPR45, KIF17, LOC202181,
SIRT6, MAGEB4, AMELX, ZNF197, CDK20, MTNR1A, PCDHGB6, FFAR3, NEUROG3, IL5RA, ADGRV1, ALX3, BFSP2, PARP11, PMS2P4, FKRP, BTRC, GHRH, SH2D3C, OR7E24, TRBV10-2, KIF25, RPSA, SLC25A42, NPFF,
NCR2, ZNF442, DDX49, LTB4R, HOXD9, MAU2, CABP2, CEP41, PDE6H, MLLT1, IFT54, ZNF343, TRMT44, PRIM2, VENTXP1, SCAND2P, KIF25-AS1, RPS14, RBMY2FP, BBS10, DKFZP434A062, OR2B2, TAF6L, RBM19, RAD52

Down-regulated or lower (300):
ABCC9, ACTB, ACTL7A, ACVR1B, ADAM18, ADCY1, AFF1, AGO1, AKAP10, AKAP13, AKAP8, ALK, ARF5, ARHGAP10, ARHGAP28, ARHGEF10, ARID5A, ART1, ATF7IP, ATG16L1, ATMIN, ATP11A, ATXN7, B4GALT2, BAP1,
BLMH, BLVRA, BRD7P3, BRF1, BRME1, BRSK2, C13ORF41, C2CD5, C3orf18, CABP1, CABP5, CALD1, CAMK2G, CASC3, CASK, CBX3, CCHCR1, CCIN, CCNT2, CCT8L2, CDCA4, CEP250, CER1, CETN3, CFAP70,
CHMP7, CHRNA6, CNNM4, CNOT8, CNOT9, COLQ, COPB2, CRADD, CRYGB, CSNK1G1, CZIB, DAG1, DBT, DCTN1, DCTN2, DENND6B, DIO3, DKKL1, DMTN, DNAH2, DNAJC8, DOP1B, DPYSL2, DUSP3, DYNC1I2,
DYRK2, EHMT2, ENTPD2, EPHB2, ETFB, ETV3, EVC, EXTL1, FAM106A, FAM182B, FASLG, FASTK, FBXO24, FN1, FOXB1, FOXL1, FRAS1, FUBP1, G6PC2, GABRB3, GDF15, GFI1B, GFRA2, GIPR, GLRA1,
GMEB1, GNAI3, GNAO1, GNPTAB, GP6, GP9, GPATCH4, GPC1, GPR25, GPR31, GPRIN2, GRAMD4, GRAP2, GRM8, GUK1, GZMM, H3-4, H3C12, H3C8, H4C2, HAND2, HNRNPA1, HNRNPR, HOXB8, IGF2R,
IKBKB, ITGB5, JPH3, JPT2, KCNH1, KCNJ9, KCNK7, KIR2DL1, KIRREL1, KLHL12, KLHL25, KLHL28, KPLCE, KRT85, KSR1, L3MBTL1, LGALS9, LIM2, LINC03124, LOC100127972, LOC647070, LOC730227, LPP, LRAT, LRRC20,
LRRC40, LRRC75B, LYZL6, MAP3K6, MAP4, MAPK14, MARF1, MAT2A, MC3R, MDM2, MKRN7P, MLLT10, MMP11, MTNR1B, MYC, MZT2B, NCAPH2, NCK2, NCKAP1, NCS1, NDUFA5, NDUFB2, NDUFB7, NENF, NFYA,
NIN, NKTR, NOS1AP, NPFFR1, NRAS, NUP93, OGA, OPN1SW, OPRL1, OR7E156P, OXA1L, P2RX2, PATJ, PAX1, PBRM1, PCBP3, PCDHGB5, PCMT1, PHC3, PHF7, PIK3R2, PITPNM1, PLEKHM2, PMF1, POMT1,
PPFIA4, PPIG, PPM1F, PRKAR2A, PRPF40A, PRSS53, PSMA4, PSMA7, PSMB5, PUM1, RABGAP1, RAP2A, RASSF8, RBBP4, RBM5, RBMS2, RCN2, REEP4, RGR, RIMS3, RIN3, RNF185, ROCK1, RPL23AP53, RTCA,
RTEL1, RXRG, RYK, SCN2B, SCNN1D, SDHB, SEC23A, SENP7, SFPQ, SFT2D2, SGPL1, SHANK2, SHCBP1L, SIGLEC5, SIKE1, SLC30A3, SLC35A3, SLC66A3, SLC6A5, SMAD9, SMO, SNAPC3, SNRNP200, SNRPD3, SNX27,
SNX6, SOX30, SPECC1L, SPIN2A, SPTBN2, SSBP1, SSX2IP, ST8SIA3, STK25, SVIL, TAF9B, TCAF1, TCP11L1, TERF2IP, TEX264, TJP1, TMEM134, TMEM238L, TNKS, TNPO3, TRIM17, TUBB, TUBB1, UBA3, UBASH3A,
UBE2D1, UBE2H, UBE3B, USP22, USP4, VAPB, VEZT, VPS13D, VWA7, WDFY3, WDR48, WDR59, WDTC1, WRNIP1, XPO1, YEATS4, YWHAQ, ZBP1, ZC3H7B, ZC3HAV1, ZCCHC14, ZMYM4, ZNF446, ZNF460, ZNF484

Gene list: VRK1 knockdown 96h HEPG2
